BRD-K08799216_pelitinib_A549_24_h_0.37_um
Homo sapiens, Harmonizome dataset LINCS L1000 CMAP Signatures of Differentially Expressed Genes for Small Molecules

Set type: small molecule perturbation
Association: gene-small molecule associations by differential expression of gene following small molecule perturbation
Measurement: gene expression by L1000 assay

Increased expression (66):
SERPINA1, ID1, PCK2, LYN, PSPH, FARP1, XPOT, ISG15, PIK3C2B, MXRA5, GARS1, ATF4, NEBL, EPHX1, PAWR, SLC2A10, STC2, XBP1, DNAJC12, GRB7, ROBO1, INHBE, DSP, PLPP3, KRT19,
ALDH5A1, B4GALT1, MARS1, CLDN7, PSAT1, ASS1, SLC1A4, PDZK1IP1, 1060P11.3, IFITM1, AKR1C1, TRIB3, CARS1, AKR1C3, KRT8, KRT7, SEMA5A, KLF4, KRT18, NUPR1, PHGDH, SLC39A14, SHMT2, ATF5, SAT1,
CBR3, AKR1C2, CRIP1, RPL38, CEBPG, AZGP1, TSC22D3, CHAC1, MOCOS, ASNS, NTRK2, ENPP2, SELENOP, LMO4, CBS, SEL1L3

Decreased expression (37):
FLRT2, CCN2, THBS1, TNC, RGS2, KLK11, NETO2, ENC1, SATB1, MYLK, EFEMP1, COL4A5, EPHB2, PTGER2, ITGA6, PTGER4, CXCL8, C7, KCTD12, TGFBR2, SLC16A3, ADRB2, SFRP1, CADM1, CLEC2B,
TAGLN, SST, CCNA1, MEIS2, NR2F1, PHLDA1, CRYBG1, SERPINB2, MGP, SPON1, OLFM4, TMX4
